# CPC015 NPC 24H-mitomycin c-10.0

Organism: Homo sapiens
Source: Enrichr library LINCS L1000 Chem Pert
Set type: genes differentially expressed after treatment with a drug or compound
Resource: https://clue.io/

Up-regulated or higher (124):
- MTMR7 (myotubularin related protein 7)
- DPM2 (dolichyl-phosphate mannosyltransferase subunit 2, regulatory)
- NRXN2 (neurexin 2)
- NSUN6 (NOP2/Sun RNA methyltransferase 6)
- HK1 (hexokinase 1)
- ETF1 (eukaryotic translation termination factor 1)
- PRNP (prion protein (Kanno blood group))
- TCTA (T cell leukemia translocation altered)
- HOMER2 (homer scaffold protein 2)
- TBC1D1 (TBC1 domain family member 1)
- LEPR (leptin receptor)
- CREBL2 (cAMP responsive element binding protein like 2)
- NEU2 (neuraminidase 2)
- TNFRSF11B (TNF receptor superfamily member 11b)
- PITPNM1 (phosphatidylinositol transfer protein membrane associated 1)
- PRKX (protein kinase cAMP-dependent X-linked catalytic subunit)
- CFH (complement factor H)
- NCK1 (NCK adaptor protein 1)
- FOXC2 (forkhead box C2)
- ARHGAP22 (Rho GTPase activating protein 22)
- HEXB (hexosaminidase subunit beta)
- ABHD2 (abhydrolase domain containing 2, acylglycerol lipase)
- DDB2 (damage specific DNA binding protein 2)
- UBQLN2 (ubiquilin 2)
- NR0B1 (nuclear receptor subfamily 0 group B member 1)
- MTCL1 (microtubule crosslinking factor 1)
- CPNE6 (copine 6)
- CAPG (capping actin protein, gelsolin like)
- GOLPH3 (golgi phosphoprotein 3)
- P4HA2 (prolyl 4-hydroxylase subunit alpha 2)
- CPOX (coproporphyrinogen oxidase)
- RAB3GAP2 (RAB3 GTPase activating non-catalytic protein subunit 2)
- APBA1 (amyloid beta precursor protein binding family A member 1)
- DDX31 (DEAD-box helicase 31)
- ADCYAP1 (adenylate cyclase activating polypeptide 1)
- CSK (C-terminal Src kinase)
- ALOX5AP (arachidonate 5-lipoxygenase activating protein)
- BRD3OS (BRD3 opposite strand)
- ACAD8 (acyl-CoA dehydrogenase family member 8)
- CREB3L1 (cAMP responsive element binding protein 3 like 1)
- OAT (ornithine aminotransferase)
- AKAP13 (A-kinase anchoring protein 13)
- LSM14A (LSM14A mRNA processing body assembly factor)
- ITGA7 (integrin subunit alpha 7)
- ANP32A (acidic nuclear phosphoprotein 32 family member A)
- GDF10 (growth differentiation factor 10)
- TM4SF1 (transmembrane 4 L six family member 1)
- H2BC8 (H2B clustered histone 8)
- FLNA (filamin A)
- MSX1 (msh homeobox 1)
- EI24 (EI24 autophagy associated transmembrane protein)
- GYS1 (glycogen synthase 1)
- JMJD7 (jumonji domain containing 7)
- RFX1 (regulatory factor X1)
- PPP1R14B (protein phosphatase 1 regulatory inhibitor subunit 14B)
- CACNA1I (calcium voltage-gated channel subunit alpha1 I)
- C1orf35 (chromosome 1 open reading frame 35)
- LOC100508797
- ATG9A (autophagy related 9A)
- CNPPD1 (cyclin Pas1/PHO80 domain containing 1)
- DSP (desmoplakin)
- CDT1 (chromatin licensing and DNA replication factor 1)
- UBR7 (ubiquitin protein ligase E3 component n-recognin 7)
- ARMC6 (armadillo repeat containing 6)
- UBE2C (ubiquitin conjugating enzyme E2 C)
- FBLN2 (fibulin 2)
- PPP2R5D (protein phosphatase 2 regulatory subunit B'delta)
- CACNB2 (calcium voltage-gated channel auxiliary subunit beta 2)
- CYP51A1 (cytochrome P450 family 51 subfamily A member 1)
- CHD3 (chromodomain helicase DNA binding protein 3)
- COPZ1 (coat protein complex I subunit zeta 1)
- SFRP1 (secreted frizzled related protein 1)
- KCNK5 (potassium two pore domain channel subfamily K member 5)
- CD44 (CD44 molecule (IN blood group))
- KDM5B (lysine demethylase 5B)
- NTRK2 (neurotrophic receptor tyrosine kinase 2)
- CCL2 (C-C motif chemokine ligand 2)
- STAT3 (signal transducer and activator of transcription 3)
- APOE (apolipoprotein E)
- PPP2R3C (protein phosphatase 2 regulatory subunit B''gamma)
- HUNK (hormonally up-regulated Neu-associated kinase)
- CD80 (CD80 molecule)
- ENDOU (endonuclease, poly(U) specific)
- ESR1 (estrogen receptor 1)
- ADH5 (alcohol dehydrogenase 5 (class III), chi polypeptide)
- CNOT7 (CCR4-NOT transcription complex subunit 7)
- ARHGAP19 (Rho GTPase activating protein 19)
- AP2S1 (adaptor related protein complex 2 subunit sigma 1)
- BBIP1 (BBSome interacting protein 1)
- ITCH (itchy E3 ubiquitin protein ligase)
- DKK3 (dickkopf Wnt signaling pathway inhibitor 3)
- NOP14-AS1 (NOP14 antisense RNA 1)
- DDIT4 (DNA damage inducible transcript 4)
- FLT1 (fms related receptor tyrosine kinase 1)
- CEBPZ (CCAAT enhancer binding protein zeta)
- PDK3 (pyruvate dehydrogenase kinase 3)
- HAVCR1 (hepatitis A virus cellular receptor 1)
- DTNA (dystrobrevin alpha)
- ELK4 (ETS transcription factor ELK4)
- PTPRC (protein tyrosine phosphatase receptor type C)
- KCNJ12 (potassium inwardly rectifying channel subfamily J member 12)
- NPHS1 (NPHS1 adhesion molecule, nephrin)
- MRPS16 (mitochondrial ribosomal protein S16)
- ATP2A3 (ATPase sarcoplasmic/endoplasmic reticulum Ca2+ transporting 3)
- PTPN21 (protein tyrosine phosphatase non-receptor type 21)
- PLIN3 (perilipin 3)
- WSB1 (WD repeat and SOCS box containing 1)
- CNOT1 (CCR4-NOT transcription complex subunit 1)
- RAD50 (RAD50 double strand break repair protein)
- LOXL2 (lysyl oxidase like 2)
- CPN2 (carboxypeptidase N subunit 2)
- IL6ST (interleukin 6 cytokine family signal transducer)
- KLHL22 (kelch like family member 22)
- ALG12 (ALG12 alpha-1,6-mannosyltransferase)
- CCND2 (cyclin D2)
- SLC14A2 (solute carrier family 14 member 2)
- LMO4 (LIM domain only 4)
- BAP1 (BRCA1 associated deubiquitinase 1)
- NSUN5 (NOP2/Sun RNA methyltransferase 5)
- AAGAB (alpha and gamma adaptin binding protein)
- NR0B2 (nuclear receptor subfamily 0 group B member 2)
- NUDT9 (nudix hydrolase 9)
- ALG8 (ALG8 alpha-1,3-glucosyltransferase)
- CYP1A2 (cytochrome P450 family 1 subfamily A member 2)

Down-regulated or lower (146):
- ABCC3 (ATP binding cassette subfamily C member 3)
- ABCE1 (ATP binding cassette subfamily E member 1)
- ACKR4 (atypical chemokine receptor 4)
- ADARB1 (adenosine deaminase RNA specific B1)
- ADCK2 (aarF domain containing kinase 2)
- ADCY2 (adenylate cyclase 2)
- AJAP1 (adherens junctions associated protein 1)
- ALDH18A1 (aldehyde dehydrogenase 18 family member A1)
- ALDH1A3 (aldehyde dehydrogenase 1 family member A3)
- ALDH6A1 (aldehyde dehydrogenase 6 family member A1)
- AP1S1 (adaptor related protein complex 1 subunit sigma 1)
- AP1S2 (adaptor related protein complex 1 subunit sigma 2)
- APEH (acylaminoacyl-peptide hydrolase)
- APOBEC3G (apolipoprotein B mRNA editing enzyme catalytic subunit 3G)
- APOC4 (apolipoprotein C4)
- ARHGAP1 (Rho GTPase activating protein 1)
- ARHGAP25 (Rho GTPase activating protein 25)
- ARHGAP28 (Rho GTPase activating protein 28)
- ARHGAP32 (Rho GTPase activating protein 32)
- ARHGAP33 (Rho GTPase activating protein 33)
- ARHGAP35 (Rho GTPase activating protein 35)
- ASAP2 (ArfGAP with SH3 domain, ankyrin repeat and PH domain 2)
- ASGR2 (asialoglycoprotein receptor 2)
- ASPH (aspartate beta-hydroxylase)
- ATP6V0C (ATPase H+ transporting V0 subunit c)
- ATP6V1D (ATPase H+ transporting V1 subunit D)
- BAD (BCL2 associated agonist of cell death)
- BATF (basic leucine zipper ATF-like transcription factor)
- BET1 (Bet1 golgi vesicular membrane trafficking protein)
- BHLHE40 (basic helix-loop-helix family member e40)
- BLCAP (BLCAP apoptosis inducing factor)
- BLZF1 (basic leucine zipper nuclear factor 1)
- BRCA2 (BRCA2 DNA repair associated)
- C2CD2L (C2CD2 like)
- CA12 (carbonic anhydrase 12)
- CACNA1G (calcium voltage-gated channel subunit alpha1 G)
- CACYBP (calcyclin binding protein)
- CADM4 (cell adhesion molecule 4)
- CALB2 (calbindin 2)
- CALM1 (calmodulin 1)
- CALR (calreticulin)
- CALY (calcyon neuron specific vesicular protein)
- CAMSAP1 (calmodulin regulated spectrin associated protein 1)
- CCDC170 (coiled-coil domain containing 170)
- CCND3 (cyclin D3)
- CCNP (cyclin P)
- CDC14A (cell division cycle 14A)
- CDK2 (cyclin dependent kinase 2)
- CEBPE (CCAAT enhancer binding protein epsilon)
- CENPN (centromere protein N)
- CHRDL1 (chordin like 1)
- CLEC7A (C-type lectin domain containing 7A)
- CLPP (caseinolytic mitochondrial matrix peptidase proteolytic subunit)
- CPLANE1 (ciliogenesis and planar polarity effector complex subunit 1)
- CPNE6 (copine 6)
- CTDNEP1 (CTD nuclear envelope phosphatase 1)
- CUL9 (cullin 9)
- CYP1A1 (cytochrome P450 family 1 subfamily A member 1)
- CYP2D6 (cytochrome P450 family 2 subfamily D member 6 (gene/pseudogene))
- DDR1 (discoidin domain receptor tyrosine kinase 1)
- DHRS2 (dehydrogenase/reductase 2)
- DIAPH1 (diaphanous related formin 1)
- DNAJC9 (DnaJ heat shock protein family (Hsp40) member C9)
- DOCK5 (dedicator of cytokinesis 5)
- DPT (dermatopontin)
- ECPAS (Ecm29 proteasome adaptor and scaffold)
- EEA1 (early endosome antigen 1)
- EIF5A (eukaryotic translation initiation factor 5A)
- ELAC2 (elaC ribonuclease Z 2)
- ELP3 (elongator acetyltransferase complex subunit 3)
- EPS8 (EGFR pathway substrate 8, signaling adaptor)
- EPX (eosinophil peroxidase)
- FASTKD1 (FASTK mitochondrial RNA regulator 1)
- FGA (fibrinogen alpha chain)
- GABRR2 (gamma-aminobutyric acid type A receptor subunit rho2)
- GGA1 (golgi associated, gamma adaptin ear containing, ARF binding protein 1)
- GINS2 (GINS complex subunit 2)
- GNB5 (G protein subunit beta 5)
- GOLGA2 (golgin A2)
- GPRASP3 (G protein-coupled receptor associated sorting protein family member 3)
- GYG2 (glycogenin 2)
- HAX1 (HCLS1 associated protein X-1)
- HBB (hemoglobin subunit beta)
- HCK (HCK proto-oncogene, Src family tyrosine kinase)
- HES1 (hes family bHLH transcription factor 1)
- HFE (homeostatic iron regulator)
- HNRNPA3 (heterogeneous nuclear ribonucleoprotein A3)
- HNRNPL (heterogeneous nuclear ribonucleoprotein L)
- HSPB1 (heat shock protein family B (small) member 1)
- ID3 (inhibitor of DNA binding 3)
- IFRD1 (interferon related developmental regulator 1)
- IGF1R (insulin like growth factor 1 receptor)
- ILK (integrin linked kinase)
- ISYNA1 (inositol-3-phosphate synthase 1)
- ITGB3 (integrin subunit beta 3)
- JUN (Jun proto-oncogene, AP-1 transcription factor subunit)
- KAT7 (lysine acetyltransferase 7)
- KCNA6 (potassium voltage-gated channel subfamily A member 6)
- KHDRBS3 (KH RNA binding domain containing, signal transduction associated 3)
- KIAA0319L (KIAA0319 like)
- KIFBP (kinesin family binding protein)
- LILRB3 (leukocyte immunoglobulin like receptor B3)
- MFNG (MFNG O-fucosylpeptide 3-beta-N-acetylglucosaminyltransferase)
- MSH6 (mutS homolog 6)
- MTFR1 (mitochondrial fission regulator 1)
- NAXD (NAD(P)HX dehydratase)
- NET1 (neuroepithelial cell transforming 1)
- NGRN (neugrin, neurite outgrowth associated)
- NPBWR2 (neuropeptides B and W receptor 2)
- NR2F6 (nuclear receptor subfamily 2 group F member 6)
- NR3C2 (nuclear receptor subfamily 3 group C member 2)
- NTRK2 (neurotrophic receptor tyrosine kinase 2)
- PDLIM1 (PDZ and LIM domain 1)
- PMP22 (peripheral myelin protein 22)
- PMPCA (peptidase, mitochondrial processing subunit alpha)
- PNLIPRP2 (pancreatic lipase related protein 2 (gene/pseudogene))
- POLR1HASP (POLR1H antisense, pseudogene)
- POP4 (POP4 ribonuclease P/MRP subunit)
- POU2F1 (POU class 2 homeobox 1)
- PPP4C (protein phosphatase 4 catalytic subunit)
- PRY (PTPN13 like Y-linked)
- PSMA7 (proteasome 20S subunit alpha 7)
- PTBP2 (polypyrimidine tract binding protein 2)
- QTMAN (queuosine-tRNA mannosyltransferase)
- RARB (retinoic acid receptor beta)
- ST3GAL6 (ST3 beta-galactoside alpha-2,3-sialyltransferase 6)
- STAMBP (STAM binding protein)
- TRAPPC13 (trafficking protein particle complex subunit 13)
- YME1L1 (YME1 like 1 ATPase)
- ZNF783 (zinc finger protein 783)
- ZNF79 (zinc finger protein 79)
- ZNF839 (zinc finger protein 839)
- ZNF84 (zinc finger protein 84)
- ZNF862 (zinc finger protein 862)
- ZNF93 (zinc finger protein 93)
- ZNHIT1 (zinc finger HIT-type containing 1)
- ZNHIT2 (zinc finger HIT-type containing 2)
- ZNHIT6 (zinc finger HIT-type containing 6)
- ZNRF4 (zinc and ring finger 4)
- ZP2 (zona pellucida glycoprotein 2)
- ZPBP (zona pellucida binding protein)
- ZRSR2 (zinc finger CCCH-type, RNA binding motif and serine/arginine rich 2)
- ZSCAN12 (zinc finger and SCAN domain containing 12)
- ZSCAN16 (zinc finger and SCAN domain containing 16)
- ZYX (zyxin)
- ZZEF1 (zinc finger ZZ-type and EF-hand domain containing 1)
